# PF 4800567

Organism: Homo sapiens
Source: Harmonizome dataset DeepCoverMOA Drug Mechanisms of Action
Set type: drug perturbation
Association: gene-small molecule associations by differential expression of gene following small molecule perturbation
Measurement: protein expression by mass spectrometry

High expression (100):
ABCA13, ADCY10, GVINP1, FAM89A, ZNF367, TTLL4, SEMA3A, KMT2B, ALK, SEMA3B, PAQR7, ANO8, MRC2, KATNIP, VPS37B, CSNK1D, ASIC1, PTPRB, GAS2L1, MYBL1, RBL2, CEP57, INPP5J, ZBTB45, AZIN1,
FAM199X, ADAM19, FDFT1, MAP2K5, NCOR1, NRIP1, PSMB9, SLC25A23, CNNM1, NUDT8, VDR, TRIM2, TNNC2, FAM53C, SLC66A2, RCAN1, SNX29, BTG3, RAP1B, ZFYVE26, CDK18, MCM9, NPDC1, LAPTM4A, ZNF544,
DHRS1, ALPK1, SAMD12, ACAP3, RUNX3, TFPI, MON1A, NR1D2, SCD, ZNF189, RNF145, GPANK1, DUSP6, CDC26, SLC35A5, ZNF768, AGAP1, SCAP, TPGS1, TATDN2, PTPRU, THSD4, BOLA1, IQCE, RREB1,
WDFY2, UQCC6, MYADM, MNX1, ZC3H12C, CTHRC1, ZNF76, HGH1, S100A14, NHS, MFSD6, MSMO1, DHRS3, TMEM200A, TMEM87B, BMERB1, CSNK1E, ATG4A, ABCD4, EGR1, BDP1, ABHD17B, CCDC28A, GAB1, CYP24A1

Low expression (99):
- IQCJ-SCHIP1 (IQCJ-SCHIP1 readthrough)
- MALRD1 (MAM and LDL receptor class A domain containing 1)
- VGF (VGF nerve growth factor inducible)
- C1QTNF3 (C1q and TNF related 3)
- MCPH1 (microcephalin 1)
- GALNT13 (polypeptide N-acetylgalactosaminyltransferase 13)
- TBX3 (T-box transcription factor 3)
- ARHGEF4 (Rho guanine nucleotide exchange factor 4)
- PIGL (phosphatidylinositol glycan anchor biosynthesis class L)
- C1orf52 (chromosome 1 open reading frame 52)
- BDNF (brain derived neurotrophic factor)
- GGT1 (gamma-glutamyltransferase 1)
- KIAA0825 (KIAA0825)
- PEX7 (peroxisomal biogenesis factor 7)
- TRIM7 (tripartite motif containing 7)
- ABCC9 (ATP binding cassette subfamily C member 9)
- GSTO1 (glutathione S-transferase omega 1)
- DUSP5 (dual specificity phosphatase 5)
- NOPCHAP1 (NOP protein chaperone 1)
- DISP2 (dispatched RND transporter family member 2)
- CECR2 (CECR2 histone acetyl-lysine reader)
- MARCHF7 (membrane associated ring-CH-type finger 7)
- LRRC28 (leucine rich repeat containing 28)
- SEC22A (SEC22 homolog A, vesicle trafficking protein)
- RAB36 (RAB36, member RAS oncogene family)
- ZFHX2 (zinc finger homeobox 2)
- S100PBP (S100P binding protein)
- MAX (MYC associated transcriptional regulator X)
- ZNF197 (zinc finger protein 197)
- PDE4DIP (phosphodiesterase 4D interacting protein)
- CCNG1 (cyclin G1)
- TACC3 (transforming acidic coiled-coil containing protein 3)
- RHBDF1 (rhomboid 5 homolog 1)
- CCDC158 (coiled-coil domain containing 158)
- MPHOSPH9 (M-phase phosphoprotein 9)
- SLC44A2 (solute carrier family 44 member 2 (CTL2 blood group))
- TTC13 (tetratricopeptide repeat domain 13)
- KLK7 (kallikrein related peptidase 7)
- MINDY2 (MINDY lysine 48 deubiquitinase 2)
- TEPSIN (TEPSIN adaptor related protein complex 4 accessory protein)
- DPY30 (dpy-30 histone methyltransferase complex regulatory subunit)
- CAPN6 (calpain 6)
- MEST (mesoderm specific transcript)
- LYST (lysosomal trafficking regulator)
- CPA4 (carboxypeptidase A4)
- IFT57 (intraflagellar transport 57)
- ORC3 (origin recognition complex subunit 3)
- ADAM22 (ADAM metallopeptidase domain 22)
- ICAM5 (intercellular adhesion molecule 5)
- INO80D (INO80 complex subunit D)
- CCNE1 (cyclin E1)
- EMC10 (ER membrane protein complex subunit 10)
- THBS1 (thrombospondin 1)
- JMJD4 (jumonji domain containing 4)
- PCBD2 (pterin-4 alpha-carbinolamine dehydratase 2)
- BTBD3 (BTB domain containing 3)
- RETREG3 (reticulophagy regulator family member 3)
- ZNF548 (zinc finger protein 548)
- NDUFAB1 (NADH:ubiquinone oxidoreductase subunit AB1)
- ELFN1 (extracellular leucine rich repeat and fibronectin type III domain containing 1)
- SYBU (syntabulin)
- F3 (coagulation factor III, tissue factor)
- CCDC85C (coiled-coil domain containing 85C)
- ATP13A2 (ATPase cation transporting 13A2)
- DNMT3B (DNA methyltransferase 3 beta)
- TGFB1 (transforming growth factor beta 1)
- CEMIP (cell migration inducing hyaluronidase 1)
- FHIT (fragile histidine triad diadenosine triphosphatase)
- TNFRSF12A (TNF receptor superfamily member 12A)
- HGFAC (HGF activator)
- P2RX4 (purinergic receptor P2X 4)
- LRP6 (LDL receptor related protein 6)
- SLC7A6OS (solute carrier family 7 member 6 opposite strand)
- CCDC14 (coiled-coil domain containing 14)
- CERK (ceramide kinase)
- ARG2 (arginase 2)
- RNF4 (ring finger protein 4)
- UBXN1 (UBX domain protein 1)
- NUDT14 (nudix hydrolase 14)
- ATP6V1F (ATPase H+ transporting V1 subunit F)
- FBRSL1 (fibrosin like 1)
- PRKX (protein kinase cAMP-dependent X-linked catalytic subunit)
- KLHL18 (kelch like family member 18)
- JPT2 (Jupiter microtubule associated homolog 2)
- CCDC9B (coiled-coil domain containing 9B)
- AXIN2 (axin 2)
- ELK3 (ETS transcription factor ELK3)
- FOSL1 (FOS like 1, AP-1 transcription factor subunit)
- SERPINE1 (serpin family E member 1)
- MSANTD4 (Myb/SANT DNA binding domain containing 4 with coiled-coils)
- SYDE1 (synapse defective Rho GTPase activating protein 1)
- DEF8 (differentially expressed in FDCP 8 homolog)
- BMPR1A (bone morphogenetic protein receptor type 1A)
- NBEAL1 (neurobeachin like 1)
- PLD6 (phospholipase D family member 6)
- F13A1 (coagulation factor XIII A chain)
- RUSC2 (RUN and SH3 domain containing 2)
- PDLIM1 (PDZ and LIM domain 1)
- ALDOA (aldolase, fructose-bisphosphate A)

Link: https://pubchem.ncbi.nlm.nih.gov/compound/53472153
